Gene set: Bafetinib
Species: Homo sapiens
Database: Enrichr library Proteomics Drug Atlas 2023
Set type: proteins whose abundance changes after treatment with a compound
Resource: https://www.nature.com/articles/s41587-022-01539-0

Up-regulated or higher (149):
ITM2C, APP, ABAT, ITM2B, TMEM248, LRP11, EPHB3, SPINT2, PSMB9, ARID5B, NECTIN3, NCOA4, MYRF, MSMO1, IL10RB, FAM117A, CPE, SDCBP, GJC1, ERBB3, FGFR4, ERG28, MSRB2, CLU, IDH1,
CALCOCO2, DPYSL2, BMPR1B, NOTCH3, APOB, APLP2, TMT1A, PRSS8, PCSK9, F2RL1, ABHD3, ZDHHC20, SQSTM1, MPZL2, GPRC5C, SQLE, MAP2, TRIM2, ALDH3B1, RNF130, PSAP, TNFSF9, TM7SF2, PIK3C2B, LRP10,
NEO1, LDHD, MVK, CERK, APOL2, SERINC5, MTMR4, SEMA3C, ELF1, MAP1LC3B2, TMEM59, TGFBR1, TJP3, SNCA, ATF3, MFAP3L, VWA5A, KLHDC8B, ACVR2A, TSPAN3, RNF13, UGCG, PBXIP1, IL13RA1, PAM,
BMPR1A, JAK1, MAN1A1, GRN, LPIN1, HMGCR, HMGCS1, CYP51A1, HMOX1, ABCC2, AREG, SLC16A6, FDFT1, IFNGR1, BLOC1S3, CNTN1, PLD3, SDC4, PPL, B4GALT5, NBR1, TNFRSF10B, IDI1, AASS, PSMB10,
TAX1BP1, HSD17B7, FGFBP1, PTPRS, MLXIPL, PCDH1, RTN2, CTSL, DHCR7, ELF3, DDR1, MFGE8, CD63, IFIT3, IRF9, AHNAK2, RAB37, ENPP5, RAB26, SERINC3, MEGF8, IFIT1, PTPRU, SCD, NR3C1,
TPRG1L, SLFN5, LAMB2, RNF149, DGCR2, NDFIP2, PLD1, CRIM1, MISP3, OASL, ALDOC, RAB5B, LSS, CDKN1B, FAT1, TNFRSF21, ACVR1B, UNC5B, PDCD4, HGFAC, OPTN, ACAT2, IGSF8, APOE

Down-regulated or lower (147):
CCNB1, INCENP, USP37, CDCA2, SYTL3, DUSP5, SHCBP1, ADAM19, DTL, KIAA0586, LRR1, ZNHIT3, TTK, CDCA5, FOXM1, RAD54L, SLBP, RAD51, KNL1, MTFR2, GTSE1, SOX9, EXO1, KIF2C, CDCA7,
JUNB, DCLRE1A, PPARGC1B, ARHGAP11A, MASTL, KPNA2, RAD54B, ONECUT3, CCNE2, MIS18BP1, KLHL21, PHLDA2, ESCO2, KIF20A, ESPL1, DLGAP5, ZUP1, KLF10, DUSP4, CCNA1, CCNA2, SELENOW, SUV39H1, STIL, RUNX1,
ATAD2, PPRC1, VCAN, TIAM1, CLSPN, TACC3, MYC, FOSL1, WDR76, KIF20B, ARHGAP19, MYBL2, BARD1, SACK1D, AURKB, PLK1, TRAIP, BUB1B, MAFF, RESF1, ATAD5, SGO1, ZGRF1, UBE2C, CKAP2L,
SASS6, ASPM, RAD51AP1, SPRY4, SLF1, SPDL1, GMNN, CDC7, PDSS1, DNAAF2, ZFP36L1, HMMR, NUSAP1, PIM3, KIFC1, AMD1, PCLAF, ANLN, KIF22, UBE2S, AURKA, MCM10, CKAP2, GAS2L3, RRM2,
CENPF, CCNB2, PIMREG, CDKN3, TTLL4, BLM, CDC20, TOP2A, TOX2, AEN, CENPE, TNS4, PTTG1, TNFRSF6B, ECT2, DBF4, CDCA3, TK1, DUSP6, NET1, CHAC1, TPX2, DNA2, UCK2, DEPDC1,
CDCA8, DUOX1, BUB1, UHRF1, FBXO5, KIF18A, CDC25B, DIPK1B, MLPH, MYH15, FAM111B, PLD6, SERPINE1, SMTN, SGO2, KIF11, CDC6, ZNF689, NFE2L1, KIF18B, SATB2, PRR11
